Gene list: CPC019 VCAP 6H-BRD-K08448573-10.0
Species: Homo sapiens
Database: Enrichr library LINCS L1000 Chem Pert
Set type: genes differentially expressed after treatment with a drug or compound
Resource: https://clue.io/

Up-regulated or higher (51):
ABI2, ACSF2, ADH5, AOX1, APOC1, ARHGAP28, ARID4B, ARID5A, ARPC2, ASRGL1, BAIAP2, BATF, BNIP3, BTNL3, C1orf54, C5, CA12, CCHCR1, CCL25, CD40, CDHR1, CFAP298, CLCN7, CRISP1, CTF1,
CYP2J2, DCAF10, DSG2, ECD, ERLIN1, GRID2, GYPA, IGFBP1, IL22RA1, IL6ST, INE1, INPP4B, KDM4C, MEIS3P1, MNAT1, MTMR7, NAXD, NOTCH1, PTH, RBM15B, RRP8, SNCA, SORBS3, SPP1, STXBP2,
TM4SF1

Down-regulated or lower (18):
- ACOX1 (acyl-CoA oxidase 1)
- ATXN2L (ataxin 2 like)
- CACNA1I (calcium voltage-gated channel subunit alpha1 I)
- CDC14B (cell division cycle 14B)
- CDC42 (cell division cycle 42)
- CUL9 (cullin 9)
- DYNC1LI2 (dynein cytoplasmic 1 light intermediate chain 2)
- EED (embryonic ectoderm development)
- ENPP1 (ectonucleotide pyrophosphatase/phosphodiesterase 1)
- FKBP4 (FKBP prolyl isomerase 4)
- HLA-DRA (major histocompatibility complex, class II, DR alpha)
- HMBS (hydroxymethylbilane synthase)
- HNRNPH2 (heterogeneous nuclear ribonucleoprotein H2)
- KHSRP (KH-type splicing regulatory protein)
- MAPKBP1 (mitogen-activated protein kinase binding protein 1)
- PGRMC1 (progesterone receptor membrane component 1)
- SEC61A2 (SEC61 translocon subunit alpha 2)
- SNTB2 (syntrophin beta 2)
